Organism: Homo sapiens
Source: Enrichr library RNAseq Automatic GEO Signatures Human
Set type: genes differentially expressed between conditions of a GEO RNA-seq study

Up-regulated or higher (250):
HS2ST1, AKR1C2, TMEM158, TNFRSF6B, EBF3, IL6, LY6E, MT-ND2, NES, SLC6A15, MAP3K5, NR2F2, GK, ACP3, FAM20C, AHR, JADE2, CXCL1, C1QTNF1, CPT1C, DENND2A, STMN3, NFKBIA, CCL2, STC1,
SQOR, MT-CO1, GGT5, CUX1, HLA-E, WASH6P, H3C15, B2M, STARD13, HMGA1, MTRNR2L1, CAB39, SIRPA, AKAP12, PDIA6, RPL15, JMJD8, FOXQ1, COTL1, SPCS3, ANKRD29, TNIP1, MT-ND5, CD82, MGLL,
ENDOD1, HOXA11, CPED1, USP53, PTGS2, MT-ND4, CAPN3, RDH5, MAST4, HADHA, MT-ND6, CXCL6, TFRC, SERPINB6, BMAL2, VASH1, TRIOBP, SLC9A7, NOMO1, COL7A1, IRS1, BDKRB2, ABHD2, AGRN, MT-ND3,
MT-CO3, EGFR, ACKR4, SFRP1, RFX8, CDC50A, SPOCK1, RGMB, SPEG, ABHD17C, IRAK2, PRDM1, SLC11A2, EREG, AKR1B1, MAP1A, ACO1, POM121L9P, CAMK2N1, AGTRAP, PTGS1, CCDC69, ITGA2, IGFBP5, CA12,
PNPLA2, ABLIM3, SHROOM3, H3C14, OLFML2A, MTRNR2L12, SYNE3, TPBG, TWIST2, MOXD1, SYNPO2, ATP2B4, GOLGA8A, TCIM, ADAM9, TRNP1, GAPDH, SLIT2, PPP2R1B, SERPINB2, AC090094.1, SOBP, ALCAM, MT-CYB, RBPMS,
CPNE3, TXNIP, EVC, ITGA7, LMAN1, MT-CO2, EYA4, BMERB1, SERINC2, FGFR1, SESN3, CXCL8, NFIB, STAMBPL1, WLS, TENT5A, ACAD10, SIX4, TOP2A, BCR, LAMA4, TNFAIP3, HAS1, KIAA1755, MOSMO,
WNT5A, BAG2, MICOS10-NBL1, ECHDC2, TBX2, EHD3, MEIS1, TBX5, SERPINE2, DST, TMEM132A, ANPEP, MT-ATP6, ZNF219, MMP1, STEAP2, DDB2, MAN1A1, NFKB2, RAB3B, ZNF608, PDE4D, RASL10B, ADH1B, TNFRSF11B,
ADAM33, SVIL, PI4KAP1, CXCL3, CIT, ZNF521, TSHZ1, CDCP1, TMEM132B, TBX3, MT-ND1, EIF3C, LITAF, PEG10, PPTC7, TOB1, NCKIPSD, TGM2, CUL1, FMNL2, ABCA1, CTSK, TNXB, TAPBP, IGFBP4,
PLAT, SYT11, NCKAP5, IRAK3, PISD, SIM1, CPD, CNIH3, DPP4, TMED5, THSD4, MT-ATP8, ETV1, TMT1A, ADCY4, CRABP2, SACS, CES1, SSC5D, DOCK10, PLOD1, TNFSF14, ECE1, KCNJ2, ASS1,
FAM43A, RPSAP52, FHL1, OGFRL1, TFPI2, ARID5A, PPIP5K1, LAMC1, COL10A1, SRPX, HMGA2, SECTM1, SLC22A4, PHLDA1, IL1B, NOMO2, ASPH, COL18A1, MAEA, PLTP, PBX2, RAP1GAP2, ACSL4, WASH7P, ELFN2

Down-regulated or lower (250):
HIC1, LBH, CTIF, INSIG1, PFKFB3, GARS1, GREB1L, ADM2, RP11-456N14.6, ACAN, OXTR, CD163, WWC2, SSUH2, KCTD15, PRSS23, LMO7, LDLR, C8orf34, FNDC1, TPST1, NFATC1, LRP5, CDH11, COL3A1,
MYO7B, PLPP1, COL5A1, PRRX2, COL1A2, ITGA11, CCBE1, FSCN1, FTO, CPNE5, FOXD1, HEPH, DACT1, PODNL1, KIAA1549L, LPCAT2, NATD1, DKK2, SOX4, CSRNP1, COL8A1, ATP10A, H1-9P, SLC25A44, KLF7,
LAMA2, FBLN5, PTPN21, MYO1E, SERPINE1, MAP2K3, SETBP1, SHMT2, ID4, HMGCS1, ZSWIM4, GSTO2, MFAP5, IVNS1ABP, LOX, FN1, EBF1, ATG101, RUNX1, RFTN1, PACSIN2, SKIL, SKI, PCSK9, PCBP3,
IGFBP3, ITGB8, HAPLN3, HOXB4, COL16A1, AUTS2, LMCD1, ALPK2, FOXN3, RTN2, GJA1, ATOH8, ARL4C, MTCL1, LRRC15, OPLAH, CCDC97, CYTH3, SLC1A5, OR7E105P, ADAMTS2, NUAK1, PHGDH, SPARC, DNM1P51,
AARS1, LYPD6B, TLN2, GALNT10, TENM2, TENM3, AMOTL2, PCK2, COL5A2, CCDC80, ZNF503, VEGFA, CCN4, UBXN8, ETV3, FOSB, ETS1, OR7E106P, BCOR, OLFML3, MYCBP2, COL11A1, SDC2, BASP1, ENAH,
RANBP9, ITGB5, RFLNB, MBOAT2, ITGA8, MEX3B, SLC7A5, CRISPLD2, NAV2, PYCARD, ECM1, HMOX1, EPHB3, SMAD6, HMCN1, MN1, RYBP, RASAL2, VAT1, MAGI1, ITM2C, GADD45B, ATIC, ZIC1, NUPR1,
KCNE4, LRP4, COL12A1, IER5L, SEMA4A, GNB4, SNAPC1, RUSC2, FADS2, ENPP2, DAAM2, HSH2D, FGF14, SH3BP4, UNC5B, PREX1, PTPN14, MZB1, RP11-726G1.1, ELN, TTC7A, DHRS3, CPM, FMOD, ITGBL1,
C9orf152, SLC25A37, DSE, NEGR1, CSPG4P10, ALDH1A3, MARCKSL1, NDRG1, ALDH1L2, LARGE1, LSAMP, IRAK1, JAG1, C1orf21, HS6ST1, MTHFD2, JDP2, SLC7A1, SPECC1L-ADORA2A, DPYD, BACE2, COL1A1, CACNA1C, PER1, LTBP2,
ADCY7, BHLHE40, CNN2, MYO1D, TMEM119, MELTF, NPAS1, RPS6KC1, PMEPA1, RAB44, ZIC4, PALM2AKAP2, SPHK1, PRPS1, JCAD, FRMD6, SYNE1, FSTL3, FLNB, SMAD7, GLS, VCAN, PTPRM, BAIAP2, B4GALT5,
HOXB3, SLC8A1, GAS7, FRAS1, APLP2, HSPG2, CRHR2, SGCD, SLC25A30, MCM5, FBLN2, PPM1N, FNBP1L, COXFA4L2, RANBP17, RARA, TANC1, FBXO32, HTRA1, PAWR, KLF2, ADAMTS7, TNS3, KCNK2, MALT1

Set: Circrna-Sequencing GSE81106 1
Study: GSE81106
